Organism: Rattus norvegicus
Source: Enrichr library Disease Perturbations from GEO
Set type: genes differentially expressed in disease samples or models against controls
Resource: http://www.ncbi.nlm.nih.gov/geo/

Up-regulated or higher (355):
Cdkn1a, Msln, Mup5, Sipa1l3, Podn, Tnmd, Mknk2, Prph2, Tspan17, Wnt5b, Ago3, Il17rc, Tex15, Col12a1, Tmem100, Pawr, LOC100910226, Acsbg1, Aldh1a3, Serpinf1, Ptges, Gnat1, Serpina1, Pla2g2d, LOC100361486,
Ccl7, LOC691759, Plaur, Dennd1a, Retreg1, Crispld2, Stx11, Akr1b7, Tnfrsf12a, Rprm, Gap43, Mcub, Ubash3b, Cuzd1, Col18a1, Spmip6, Kiaa1671, P2ry6, Tp53i11, Stk32c, Nsg1, Ch25h, Crabp2, Epb41l3, Cox6b2,
C4a, Rrad, Cntn1, Psat1, Lilrb4, Gucy1b1, Hspa1a, Il20rb, Gask1b, Diaph3, Arl11, Fez1, Casp8, Prss46, Lrrc15, Clec14a, Ctxn2, A3galt2, Aspn, Ecm1, Eng, Pxdn, Pvr, Tnc, Rasgrf1,
Gdf15, Mrc1, Sgcg, Mmp19, Tagln, Sult1c2, Ryr3, Rapgef4, Gpr15lg, C3h20orf144, Tek, Mfap5, Ptgs2, Ccn5, Pla2g2c, Sbno2, Catsperz, Hey2, Ifitm3, Diras1, Krt25, Olfml1, Tcn2, Ltbp2, Mamdc2,
Fgd6, Ppp1r13l, Pak3, Gadd45a, Tcim, Slc15a1, Pbx3, Prmt8, Tmsb15b2, Mmp14, Col20a1, Postn, Gprc5a, Gpm6b, Tfpi2, Prh1, Trpc6, Pecam1, Cthrc1, Mc5r, Thbs4, Lmo3, Nell2, Pimreg, Upk3bl1,
Nt5dc2, Itprid2, Tmem35a, Guca2a, Tppp3, Fbln2, Lama4, Crct1, Col6a2, Pde8a, Cd2, Sele, Inhbb, Csf3, Plscr2, Etl4, Ednra, Arhgap22, Inhba, Tbc1d9, Fabp5, Serpine1, Itga11, Gadd45g, Nnmt,
Cenpm, Mmp12, Upp1, Lbp, Dclk1, Il17re, Raver2, Mab21l3, Necab3, Aspg, Cd44, LOC100362543, Crlf1, Filip1l, Hoxd1, Csrp2, Fcgr2al1, Krt4, Tppp, Crip1, Higd1b, Rgs1, Slco1c1, Igfbp6, C1qtnf3,
Evpl, Gtse1, Panx3, Col5a1, Sez6l, Fxyd2, Slc28a2, Tnfsf11, Mfap4, P4ha3, Enpp3, Acer1, C1s, Lcnl, Col4a1, Dsg2, Vom2r31, Nts, Pax9, Mtus2, Adgrl4, Igsf11, Serpinf2, Itga8, Emcn,
Gpc1, Igfbp3, Runx1, Col14a1, B3gnt5, Cacng7, C2, Adcy4, Gucy1b2, Gimap5, Fmnl2, Tec, Adamts4, Ptpn5, Ano1, Pdgfc, Fgf8, Cnih2, Timp1, C11h21orf91, Aqp1, Sfrp4, Ccr5, Igf1, Medag,
Slc2a9, Lgals1, Ccl2, Gucy2e, Rgs4, Bend7, Gbf1, Slc47a1, Mfap3l, Hs3st6, Ms4a7, Nbl1, Myo10, Hmcn1, Mep1b, Ngf, Arg1, Flna, Htatip2, Dnase1, LOC100361917, Egln3, Ncr1, Glb1l, Cdh13,
Mycn, Pomc, Mex3b, Nfil3, Ubqln3, Mef2d, Hap1, Lrrc17, Col1a1, Slco2a1, Hbegf, Atrnl1, C1r, Cpxm2, Tnfaip6, Scrn1, Rgs5, Nmur2, Nr2e3, F3, Mmp28, Tgm2, Nppb, Prf1, Ednrb,
Fhl2, Lrrn4cl, Plet1, Efemp1, Ackr3, Ccdc3, Fam219b, Ppp1r1c, Galnt3, Tnn, Stk38l, Krt14, Cdkn2a, Mcpt4, Mmd2, Sult1c2al1, Prp2l2, Bik, Ptgfrn, Eppin, Kcnn4, Fads1, Myrf, Wdr17, Inf2,
Reln, Hoxb8, Klkb1, Ttyh2, Depp1, Aqp3, Wasf1, Ctsc, Casq2, C16h8orf48, Il11, Sox30, Pag1, Spon1, Herc6, Bsn, Fam25a, Chrd, Prrx2, Clec4a3, Syn3, Mepe, Cyyr1, Mmd, Pah,
Tubb6, Megf6, Reep1, Popdc3, Thsd4, C7h12orf75, Abca7, Col5a3, Cbr3, Slc9a4, Cd93, Hbe1, Serping1, Ccdc40, LOC689019, Tmem239, Map3k9, Slc22a4, Akr1b15, Ackr4, Thbd, Prss23, Spatc1l, Col4a2, Fat4,
Fbn2, Fndc1, Myof, Ybx2, Ctss

Down-regulated or lower (245):
A4galt Abra Acap1 Acta1 Actn2 Actn3 Adh6a Adipoq Adss1 Ahsp Akr7a3 Ampd1 Apoc3 Apoh Art4 Atp2a1 Atp6v1c2 Atp7a Barhl2 Bhmt Bmyc C3 Ca3 Cacng1 Camp
Casq1 Ccl6 Cd37 Cd79b Ceacam1 Ces1d Cfd Chaf1a Chchd10 Chrna6 Cidea Cidec Ckm Ckmt2 Cldn1 Clec12a Cma1 Cmya5 Cnmd Coro1a Cox6a2 Crlf2 Csap1 Cst11 Cst7
Cubn Defa5 Defa7 Dhrs7c Dnai1 Rnase3 Eepd1 Eps15l1 Epx Ess2 Eva1a Fabp4 Fam229b Fbp2 Fcna Fcnb Fgf18 Fxyd3 Gfi1b Gjb6 Gjd2 Gli1 Gpsm3 Gspt2 Gsr
Gsta4 Gucy2f H2ac1 Hcst Helt Hemgn Hipk4 Hjv Hnf1a Hoxc5 Hp Hrc Hs3st1 Ifitm1 Igfbp1 Igg-2a Il1r2 Isg15 Itgad Itih2 Jchain Klf1 Krt23 Lcn2 Ldhc
Lgals9 Lhfpl3 Lilrb3 Lingo4 Lmod2 LOC100363606 LOC100364796 LOC103691977 LOC100912109 Lypd8l1 Prss3bl1 LOC366772 LOC367597 Spout1 LOC679612 LOC680643 LOC683399 Klra4 Smim48 Lpar2 Lrrn2 Ltb4r Mb Mcpt10 Mcpt8
Mcpt8l2 Mcpt9 Mdn1 Arxes1 Mgst1 Mlf1 Mug1 Mybpc1 Mybpc2 Myh2 Myh4 Myh6 Myl1 Myl11 Myoc Myom1 Myom2 Myot Myoz1 Myrfl Napsa Nenf Nfe2 Ninj2 Nkg7
Noxred1 Npr3 Npw Ca1 Ca2 Ntf3 Ntsr1 Nup210 Pcbd1 Pclaf Pemt Penk Perp Pgam2 Pglyrp1 Pkib Pla2g2a Plac8 Pon1 Ppp1r3a Ppp2r2b Prg2 Np4 Ptgds Pvalb
Rac2 Ramp2 Ratnp-3b Rbm44 Rbp7 Reg3b Cabcoco1 Clba1 RGD1559545 Myb Gsta3l1 RGD1564318 Lce3fl1 Rgs19 Rhag Rimklb Smim38 Rnase2 Rnf180 Rps6ka6 Rsad2 RT1-Ba S100a8 S100a9 Sbk1
Scgb2a1 Selenbp1 Serpina12 Serpinb10 Serpinb2 Sfrp5 Slc16a10 Slc22a3 Slc35f2 Sox10 Spn Spta1 Srgn Ssc4d Stap2 Stfa2l3 Styxl1 Sult2b1 Syne4 Synpo Tbx4 Tcap Tfcp2l1 Thrsp Tmem132e
Tmem229b Tmem71 Tnnc2 Tnni2 Tnnt1 Tpm1 Tpm2 Traf1 Trim54 Tsx Usp43 Uts2r Vbp1 Vipr2 Vpreb3 Vwc2 Xk Zscan25 Zic2 Zpbp

Gene set: osteoarthritis DOID-8398 rat GSE8077 sample 944
Study: GSE8077
